HYPOCHLOROUS ACID 24341 mouse GSE15457 sample 3383
Mus musculus, Enrichr library Drug Perturbations from GEO

Study: GSE15457
Set type: genes differentially expressed after treatment with a drug or compound
Resource: http://www.ncbi.nlm.nih.gov/geo/

Up-regulated or higher (291):
1200015M12Rik 2610005L07Rik 2610034E01Rik 2700079J08Rik 4632427E13Rik 4633401B06Rik 4930503L19Rik 4930595D18Rik 5530402H23Rik 6720422M22Rik 6820431F20Rik 9130009I01Rik 9130221J17Rik A130064L14RIK A630072M18Rik Abcc1 Acod1 Acot10 Acsbg1 Afp Akr1b1 Akr1b8 Ampd3 Ank Por
Baz1a BB070754 BC023969 Blcap Blvrb Btbd10 Bud31 Bzw1 Calcrl Casp1 Cat Cbr3 Ccdc71l Ccl2 Ccl3 Cd300lb Cdc27 Cdcp1 Cep76 Chchd2l2 Clec4d Clec4n Cpeb2 Cpeb4 Creg1
Csf3 Cxcl2 Cxcl3 Cyb5a Cyb5d1 D16Ertd780e Dcstamp Ddx3x Degs1 Dis3 Dkc1 Dnaja1 Dnmt3l Dnttip2 Dr1 Dusp2 Dusp5 Eaf1 Eea1 Eid3 Eif5 Esco1 Esd Esf1 Exoc3l4
Fabp4 Fbxo15 Fbxo30 Fbxo33 Fcrl1 Flrt2 Fosl1 Fpgt G530011O06Rik G6pdx Gabarapl1 Gabpa Gadd45a Gclc Gclm Ggps1 Ginm1 Gldc Gm13363 Gm2223 Gmfb Gnai3 Gpat3 Gpbp1 Gsta1
Gsta2 Gtf2h1 Gsr H2bc4 Hao1 Havcr2 Hccs Hif1a Hipk3 Hmga2 Hmgb1l Hmox1 Homer1 Hspa13 Hspa1b Hsph1 Ier3 Ifit1 Ifrd1 Igf2bp2 Ikbkg IL1F9 Il1rn Il6 Il7r
Itpripl2 Jade3 Jag1 Kbtbd8 Kctd12 Kif3c Kif5b Kitl Kpna1 Lancl3 Lats1 Layn Lcn2 Lcor Lin7c Lix1 LOC100504952 LOC552906 Lrrc8d Ly96 Mettl18 Mettl25 Mfsd6 Mib1 Mier3
Mir22hg Mlkl Naa16 Nabp1 Nckap1 Nedd1 Nipa2 Nkiras1 Nol8 Nqo1 Nrp1 Ofd1 Osgin2 Otud4 Otud6b Pdpn Pgd Phlda1 Pik3c2a Pik3cb Piwil2 Pla2g5 Plaur Ppp2r1b Ppp4r1
Prdx1 Prkar2b Prkg2 Procr Prrg4 Psma7 Psmd1 Psmd5 Psmd6 Ptbp3 Ptger2 Ptgir Ptgr1 Ptgs2 Ptpn12 Ptpn22 Ptpre Rab18 Rasa1 Rassf8 Rel Resf1 Riok3 Rmdn2 Rnf115
Rnf128 Rnf14 Rnf183 Rsad2 Rsbn1 S100a8 Cd36 Scoc Sec24d Serinc1 Serpinb1b Serpinb2 Serpinb9 Serpinb9b Serpine1 Sfpq Sgk1 Sgpl1 Sik2 Slc11a1 Slc17a6 Slc23a2 Slc39a10 Slc40a1 Slc48a1
Slc7a11 Slfn10 Slpi Smim3 Smyd4 Snhg3 Snord47 Snord89 Snx16 Socs3 Spink5 Sqstm1 Srsf1 Srxn1 STXBP3A Tafa2 Tasor2 Tasp1 Tbc1d15 Tbc1d23 Me1 Tefm Tfb2m Tfrc Tgoln1
Tgoln2 Tjp2 Tlcd2 Tmem185b Tpp2 Trappc8 Treml4 Treml6 Trim16 Tstd2 Tubgcp4 Txndc9 Txnrd1 Ubxn8 Upp1 Urah Uspl1 Utp14b Vamp7 Vmp1 Vps35 Washc2 Ythdc1 Yy2 Zbtb41
Zc3h12c Zcchc10 Zfp229 Zfp386 Zfp418 Zfp472 Zfp51 Zfp52 Zfp617 Zfp638 Zfp729a Zfp748 Zfp800 Zfp935 Zwint Zzz3

Down-regulated or lower (309):
Apobec1 Ehmt2 Fbxl8 Kank2 Csnk1g2 Reep6 Gnai2 Slc25a1 Dgkg Cdc25b Pomt1 Rgl1 Tsen34 NAT6 Gpr183 Slc25a23 Prex1 Crip1 Acads Cdc6 Hck Tmem51 Cln6 Man1c1 Parvb
Ube2t Hacd4 Pkn1 Klk1b5 Klf11 Tmem176b Tle5 Gpsm2 Rgs11 E330020D12Rik Macrod1 Erdr1x Tmem234 Grk6 Reep4 Lyl1 Mast3 Sbf1 Igsf8 Nr1d1 Fos Scand1 Carm1 Bhlhe40 2310022B05Rik
Pld4 Gmnn Vat1 St3gal4 Wdr83os Adap1 Neurl2 Mybl2 Hpcal1 Map4k1 Syne3 Polr3gl Spi1 Man2b2 Ssbp4 Epn1 Gys1 Ptpn6 Lst1 Fes Acbd4 Tcf3 Dtx3 Def6 Haus5
Amdhd2 Fgr P3h3 Aaas Vsir Pck2 N4bp2l1 Plekhj1 Psrc1 Oxld1 Mrtfa Hes6 Nlrp10 Junb Pstpip1 Hyal1 Arhgap10 Lrrc20 Gmip Pycr1 Irf7 Prkch Pwwp3a Raver1 Erp29
Unc119 Sema4d Srf Gpsm3 Paox Stxbp2 Id3 Cdca7l Enkd1 Nr4a1 Hmg20b Atg9a H2ax Egln1 Smagp Tbc1d2b Miip Arrb2 P2ry6 Sema4g Fcgr1 Ring1 Slc25a28 Chtf18 Arsb
Ptp4a3 Klf2 Ap2a1 Arsg Aurkb Stx16 Ndrg1 Mfng Zfpm1 Usp2 Arf5 Egr1 Abcd1 2010004M13Rik Pdgfb Cd99 Slc16a3 B3gnt3 Kif21b Lpcat4 Bri3 Myo1c Klhl6 Dnmt1 Ascc1
Plekho2 Oasl2 Bub1b Ppm1j Ralgds Hdac5 Smad6 St14 Ltb Gbp8 Adm Vars1 Zfp385a Them6 Cd5 1700025G04Rik Cd24a H1f0 Ube2c Fhod1 Echdc3 Selenow Dhcr7 Pmm1 AI413582
Gamt Inafm1 Eno3 Naglu Ssh3 Ift140 Lonp1 Neurl1b Bmyc Rbck1 Fmnl1 Eif1b Dbp Btbd2 Sdc3 Lrp1 Vegfb Eno2 Rras Trp53i11 Espl1 Fzr1 Rps6ka4 Hmx2 Cx3cr1
Slc75a1 Angptl6 Gm8615 Plod3 Rgl2 Mtch1 Avpi1 Igfbp4 Csk Arhgap45 Pygb Rdm1 Naga Itgb5 Bcat2 Lpin1 Mapkapk2 Zkscan17 Rhog Ankle1 Rasa3 Fbxw5 Pfkm Fance Arhgef1
Pltp Mki67 Ubl7 Nrros Galk1 Ccng2 Arrb1 Amz1 Dmpk Hdac9 Eefsec Fastk Lsp1 Sipa1 Lfng Vac14 Cdk5rap3 Arhgef39 Cbx6 Cd83 Zfp692 Capn1 Maz Ldb1 Rnf26
Relb Fam98c Ankrd37 Haus4 Tk1 Wbp1 Ypel3 Lrrc75a Arpc4 Nectin2 Myo1f Ccna2 Bbc3 Rasgef1b Mapk3 Cdkn2d Cerk Ccdc85b Aldh1l2 Parp10 Cks2 Mvd C130050O18Rik Dcxr Mef2c
Vasp Scaf1 Slc35c1 Foxm1 Rnf123 D17H6S56E-5 Rassf4 Ctdsp1 Ca9 Fbxw4 Rnase4 Gnb2 Prc1 Tifab Fgd2 Cd74 Pdxp Plk1 Adam6b Arhgdia Ier2 Kmt5c Lix1l Hmga1b Sh2b2
Daglb Rarg Git1 Nuf2 Nt5dc2 Selenbp1 Tifa Frmd4b Plxnd1
